RXFP1 knockdown 96h A549
Homo sapiens, Enrichr library L1000 Kinase and GPCR Perturbations

Set type: genes differentially expressed after knockdown, knockout, mutation or overexpression of the named gene
Resource: https://clue.io/

Up-regulated or higher (300):
ACTMAP ADAM18 ADAMTS20 ADARB2 ADCY9 ADORA2B AIM2 AKAP3 ALDOC ALOX15 ANKRD34C ANXA10 APBB1IP APEX2 APIP ARHGEF15 B3GALT5 BCL2L2 BCO1 BET1L BSG BTC BTF3 BTRC C1orf54
C3orf36 C5AR2 CA5B CAB39L CACNG1 CALM2 CAMTA2 CAT CBR1 CCZ1 CD248 CDADC1 CDH10 CDH7 CDH9 CDHR2 CDKL1 CDV3 CFAP70 CHAT CHD2 CHRM3 CNGB3 CNKSR2 CNOT4
COL19A1 COLEC10 COPE CPS1-IT1 CRYBB1 CSNK1D CTAGE11P DCAF4 DENND6B DHX34 DIAPH2-AS1 DIP2A DIRAS2 DKFZP586I1420 DLEC1 DMPK DNAH3 DNAH6 DPPA4 DRD1 DYRK1B EDN2 ELP6 EML2 ERC2-IT1
ERVMER34-1 ETV6 EXD2 FABP6 FAM117A FKBP8 FLJ11292 FLJ20712 FOLR3 FOXK2 FRMPD4 FTO FYN FZD8 GABRA3 GABRA6 GABRG2 GAD2 GADD45GIP1 GALR1 GAPDH GCNT4 GFI1 GFRA1 GJA9
GJB5 GK2 GNAO1 GPR85 GPX5 GRIA3 GRIK3 GRM7 GTF2B GUCA1A H2AC15 H3C6 HACL2 HEXA-AS1 HGS HIC2 HK1 HOXA11 HOXA6 HOXB8 HP HRH4 HSD17B2 HYDIN IDUA
IFNA14 IFNA21 IFNA7 IFRD1 IFT122 IL1RAPL2 INTS1 IRF2BP1 ITIH2 KIAA0319 KIR2DL1 KIR3DL1 KRT12 LARP7 LCOR LEPROTL1 LGALS13 LIM2 LIMD2 LOC100130331 LOC100287483 MAML3 MAP1A MAP1S MAPRE3
MARK4 MATN1 MCM3AP MED25 MGC12488 MMACHC MRPL41 MSH4 MSI1 MUC5AC MYH1 MYH7B MYO15A MYO1F NAP1L2 NCKIPSD NDST4 NDUFAF7 NDUFB7 NEK11 NME6 NPY2R NSUN7 NUCB2 OBI1
OBSL1 OR2B2 OR2H2 OR2J3 OR3A1 OR6A2 OR7C1 OR7E24 OSBPL2 P2RY4 PCCA PCDH11X PCDH11Y PDE12 PEX5L PGR PIK3C3 PLAAT2 PMS2P4 PNMT PNO1 PPY2P PRAMEF11 PRR3 PRR34
PRY PSG11 PSG2 PSG3 PSG6 PSG9 PTENP1 PTPRR PURG PVALB QTGAL RAB11B RAB33A RAP1GAP RBM12B-AS1 RBM26 RCAN1 RECQL5 REN RFPL1S RHOBTB2 RHPN1-AS1 RIT2 RNF17 RNF32
RPL7 RPS2P45 RPS6 RPS6KA6 RPUSD2 RTL10 RUNX2 SCIN SEC14L3 SEMA6A SH3PXD2A SLC17A5 SLC19A4P SLC25A30 SLC2A4 SLC31A1 SLC35E3 SLC39A9 SLC52A1 SLC6A9 SMCP SMG7-AS1 SNX15 SOX1 SPA17
SPAG11A SPATA31C2 SPATA6L SPICE1 SRP19 SSUH2 STAT1 SYN3 SYNM TAS2R14 TBX6 TEFM TEX15 TGFB2 TIMM22 TMEM120B TMEM151B TMEM161A TMEM177 TNNI3K TNP2 TPI1 TRMT44 TRPC5 TTC22
TUB TUBG2 TXNIP UBQLN4 UNC13A UPF1 USP29 UST VN1R1 VPS33A VPS9D1 VSX1 WDR45B WRNIP1 WSCD2 YIPF4 ZBED4 ZFPL1 ZNF124 ZNF214 ZNF221 ZNF287 ZNF471 ZNF721 ZXDB

Down-regulated or lower (300):
SETD6, ERCC3, MEX3D, TBC1D13, HMGA1, FANCC, R3HDM1, TTLL3, UNC13B, SMG6, FEZ2, RGS12, TYMS, ACTG1, APTX, CTSL, DSN1, MTG1, GRK3, FOS, GMEB1, ABLIM3, NCKAP1L, INTS7, TELO2,
SCNN1G, TRAP1, SMAD6, PRKAA1, THOC5, THAP10, RTEL1, ATP1A3, KLHL36, EIF4G2, RPL24, ANKRD26, H4C1, BRAP, PLCG1, ENG, CNTLN, BRD1, MARCKSL1, ACADS, EIF5B, LILRB3, KLHL27, GSTCD, HMCES,
RFC5, IGFBP7, DNASE1L1, PSMC1, CNNM3, H2AC14, CHMP5, ELF3, IKZF4, PRKD1, AMBRA1, CRTAP, NUDT13, LTN1, CTDP1, COL7A1, ARMC8, PACS2, ZGPAT, CAPZB, SLC6A16, CNOT2, EXOC6B, NAP1L4, ESRP2,
RIBC2, NFATC2IP, C1orf159, ZFX, NET1, CSNK1G1, KARS1, AASS, ALMS1, MACF1, SS18L1, COX6A2, BLMH, RTCB, CYTH1, ALKBH4, CIZ1, GIT1, TRIM48, BBLN, POM121, KLHL28, ARF6, GSTM2, TRIM33,
PRKD2, TGFBRAP1, SPSB3, XRCC5, SPAG5, CCZ1B, KLF5, KANK2, WNT8B, MMP25, CTC1, ELAC1, NDRG3, CHCHD3, DHX58, DOCK2, NLGN3, BAD, PLIN2, ME2, SPHK1, RPL7A, RNF115, RGP1, UCN,
ACSL3, BMP1, SAGE1, CENPS, RPL3, NOS3, ARMC6, MMD, LAMA1, CAAP1, PNMA2, TP53TG5, C1orf35, GLI1, RPS6KB2, CYREN, YAP1, PITX2, IBA57, CFAP44, AHCYL1, DVL3, TROAP, ANAPC2, TRAPPC14,
SSX3, NFX1, SUZ12, BBS1, CCSER2, H4C13, CHMP7, FAM168A, BCL10, NUP42, S100A13, CLIP2, DRD4, PFKM, IFNA6, MTHFD1, MAP3K10, LMO1, STEEP1, MAP2K6, BCL11B, KLHL20, TRAIP, GRTP1, CDCA8,
LRRC19, TWF2, LOC254896, TBX19, NOX5, SOX17, MUS81, EVC, SMURF1, TRAK2, CYP3A43, ZBTB14, SLC35F5, CASP4, RFX3, NUP107, SMAD4, C2orf72, TIMCC, ZDHHC6, KDM4D, AFG2B, ACBD3, MRC2, VAMP4,
PSMC3IP, IFT25, CIAPIN1, VHL, FHOD1, ARMC9, MEX3C, EDAR, ABI2, PSMB7, TOR1A, CRIP2, TRIB3, DNAJC16, BRF1, NOL9, TMEM185B, GPR20, PSMB6, OSM, SETD4, SH3TC2, SIGLEC8, PKP3, GRIK5,
POGLUT1, RHOT2, MARS1, LFNG, GINS3, GBA1LP, WDR44, ITGB5, LDB2, METTL2B, SH3BP1, TAPBP, RPL29, GHR, GAMT, ROS1, MBL1P, SLC68A1, HDC, NPDC1, LUC7L, MTMR3, PLSCR1, TACC1, DNAJC9,
LHX5, RRM1, CASP6, FAM66D, CADM4, NBR1, INTS14, TPSG1, PPEF2, BBS7, POLDIP3, SPIB, LEF1, BDH2, TIE1, RRN3P1, GUCY2D, GPR35, EZH1, KIF24, OR12D2, ANKS1B, CAPN2, F12, MYCL,
RBL2, HTR5A, SCARA3, RPS15, STOML2, RXRG, DCTPP1, NT5DC2, DPF2, ASTE1, RBM4B, CBFB, BTK, IL16, CCR10, FEN1, ZNF142, EGFL7, CHAF1B, CYP20A1, KCNK10, CIC, ZWINT, ATF7IP, GRAMD4
